CPC014 NPC 24H-BRD-A25337146-10.0
Homo sapiens, Enrichr library LINCS L1000 Chem Pert

Set type: genes differentially expressed after treatment with a drug or compound
Resource: https://clue.io/

Up-regulated or higher (84):
DICER1 NR0B1 NR0B2 MTMR7 ACAD8 ATXN10 HAVCR1 BRD3OS ARHGEF10 NCR3 MT1G FAM50A EPB41L2 CD74 CLCNKB PMAIP1 BTF3P11 TCP11L1 IL21R FAM234B HIF1A BTG4 INHBE GNAT1 MRPL12
GNL3L FERMT2 MIS18A KRT19P2 MACO1 HTR5A SPICE1 MYCBP2 PCBD1 SYK ANXA2P1 DTNA ZNF10 ADRA1A NEMP1 TM4SF1 IFNA10 MEIS3P1 CTRB2 COMMD8 MAP2K2 LTBR NPTX1 FBXO24 IFT81
UBR7 SNAP25 LFNG HUS1 MLN MTMR1 NPTN NBR1 ETF1 AQP7 LAMB1 NFIB EIF3K NRXN2 ITGA2B ARHGAP19 ESR1 CLEC16A IL16 LOC100508797 IL6ST CDC42EP4 DNAJB2 CDK10 COL4A3
MVB12B PTK2B CCND3 KRAS ENDOU ABCC5 CAPG KNL1 HADHA

Down-regulated or lower (59):
CLTCL1 BNIP3L CIB2 SGCB IKBKE ZNF821 COPZ2 CHCHD7 ASGR2 ASPH CYP1A1 ACAP1 ATXN1 HAGH SLC19A4P GGCX ACKR4 ESRRA CORO1A GMNN GBE1 LINC03124 GFRA2 CALR ZNF862
C3 HFE HMBS ZNF395 CNTLN LINC00574 CCDC81 AKAP9 ERBB2 FGA DIAPH1 GHRHR ALDH7A1 GRN KDM5A HNRNPL ACOX1 CADM4 ARHGAP33 LBP APOC4 IGFBP1 CCL18 ABLIM1 ARHGAP28
RECK CA12 FAM149B1 RFC2 CEP85 H2BC12 KXD1 ADCY2 MAP2K5
